Organism: Mus musculus (genes given as human orthologs)
Source: ChEA3 benchmark signatures
Content: genes that go up after a single transcription factor is knocked out, knocked down or overexpressed (GEO study)

Genes (237):
GABARAP, CNN2, ANKRD50, ANTXR1, SLC12A7, NME1, OLFML2B, MRPS6, HNRNPU, PTMA, BMS1, TPM4, RAB38, TUBA1A, EMG1, ERO1A, NRN1, KDM3A, NAE1, TGIF1, IGFBP2, TGFB1I1, CBX3, ARL4C, WDR82,
MOB4, CCN2, EEF1E1, HIPK2, PHB2, TJP1, FABP5, RPL7, PAMR1, CDH11, CCT5, UBE2E3, THSD7A, MYL9, CSRP1, TSC22D1, HNRNPA0, TIMM17A, SLC24A3, ZYX, RPL26, RBM45, KBTBD2, VCL, DCAF13,
MYC, ACTR3, SMYD2, SLC12A2, PTMS, COL2A1, MYO10, FOXG1, PDGFRB, INPPL1, SPCS3, YWHAZ, SRSF5, DPYSL2, GLRX, CD9, EFHD2, THBS1, ARL5A, CHSY1, PAWR, RPL23A, GPC6, PLAC8, RBPJ,
PAM, TUBB2B, SUMO2, ADGRG6, CNBP, DEK, RPS24, PLEC, EGR1, SNAI2, PDCD6, F2R, FN1, PLTP, IL33, OAF, MICAL1, HIGD1C, ELL2, VEGFD, BTF3, ITM2B, RPL32, CCDC68, FAT1,
EHBP1, GADD45G, MMP2, BMP4, SNRPE, CNKSR3, HACD1, TMEM87A, VDAC2, NPM1, CALM2, SQLE, HNRNPF, PCBP2, IGFBP3, MYL6, RPS23, TXNDC5, PRELP, EIF3E, SKAP2, ID3, MYH10, PDCL3, SHISA4,
CSRP2, SFRP2, RPL37A, TPP1, PPA1, ASAH1, PLA2G4A, EMC2, SNRNP27, PRRX1, PCBP1, PPP1R12A, RPL10A, SEMA3C, GLUD1, NEXN, ENC1, SLC7A2, CLU, SGK1, PPIA, CAPN2, RPS5, CAV2, ANAPC5,
HMGA2, GRB10, CAVIN1, SGCE, TAGLN, RCN3, ANK1, DUSP4, MARCHF8, TPM2, SERPINB9, RPL19, PSMD6, SLC38A1, NFIL3, FOXA2, RNF44, ASNS, MRPL13, CDH2, LXN, PFN1, CCNYL1, KPNA2, SVIL,
MXRA8, NFKBIA, AKAP12, GLIPR1, ACKR3, ENAH, RAP1B, NAB2, TMBIM1, CLPTM1L, PPP4R2, LUM, DDR2, FMNL2, ADAMTS9, CXCL12, YWHAH, STMN1, TCP1, FZD5, DDX39B, GRN, RPS2, EP300, PLPP3,
EMB, RPL8, PRSS23, ANGPT2, COL1A2, ZFP36L2, TACC2, VIM, RHOB, GSTO1, CTNNA1, B2M, CFL1, TMSB10, SPTAN1, ITM2C, CAPZA2, PITRM1, HSPD1, CD24, ADAMTS1, ADAMTSL3, CDC42EP3, MTARC2, NEDD9,
CLK1, SELENOK, NDNF, SELENOP, NEAT1, LGALS1, ACTA2, UBA3, HK2, DKK3, COL6A3, COL14A1

Experiment: HEY2 KO MOUSE GSE6526 CREEDSID GENE 1509 UP
